Organism: Homo sapiens
Source: Harmonizome dataset LINCS L1000 CMAP CRISPR Knockout Consensus Signatures
Set type: gene perturbation
Association: gene-gene associations by differential expression of gene A following perturbation of gene B
Measurement: gene expression by L1000 assay

Increased expression (250):
RPS4Y1, CYP1B1, RELN, GLOD4, BASP1, CXCL12, APOD, SYNM, GOLGA8A, GRIA2, OXTR, MT1X, TIMM22, SPOCK1, CHI3L1, CYBA, ANO10, SEMA5A, GREM1, MOK, TM9SF3, DNAJC6, ADAMTS1, MAP2K5, FTH1,
KDM5D, LEPR, HSPA1A, TECR, PDE4DIP, SYNGR3, MFAP3L, TAC1, CASP2, PIEZO1, NRCAM, MFAP5, CCL21, DDX11, MMP1, EIF5A, EFNB2, PUF60, TIMP4, ACADVL, LGR5, TNC, SLC7A1, ALCAM, TFF3,
SRPX, KRT14, SOX9, PCDH9, CXCL5, PIK3R1, AQP3, MGLL, MT1HL1, SCGB2A2, PPIF, FOXD1, MT1H, PRKCSH, TSPO, KCND3, LTBP2, ME1, TRPM4, USP7, ATP6V0A1, PFKL, RABEP2, SORBS3, KANK1,
ITGB4, MT1M, DSP, CRISPLD2, MBD1, NNMT, DHCR24, CDH2, HIP1R, TUBB6, ZIC1, GAS1, SCG5, DPEP1, GSS, EEF1A2, SNRNP70, RANGAP1, REEP1, NXN, TAPBP, CLCN7, P4HTM, FADS1, TNFSF13,
BAMBI, TCN1, RANBP6, ATG2A, FGF1, RTN3, EHHADH, PRUNE2, CFB, IER5, UCP2, MT1F, C1R, MT1G, GUSB, PDGFRA, SLC25A14, WNT5A, S100A8, RUNX1, TSPYL5, MT2A, HSPA2, IFI6, MRC2,
SMARCA2, HMGA1, HDLBP, CLTB, WDTC1, COPG1, EIF1AY, MMP3, AKR1B1, KRT23, CEBPB, SKIC2, FASN, ABCA2, COL1A1, SLC39A14, KIAA0930, LONP1, CDC25B, TNFAIP6, JAG2, MAP1A, MAZ, PLK1, PABPC4,
CST3, PTDSS1, EFHD2, SLC4A4, COL9A3, TXLNA, DNM1, ELAPOR1, PITX3, GRWD1, CUTA, FAM171A1, LIMK2, ITGB5, KIAA0513, CD320, NPY, LRIG1, ELAC2, KIF1A, CLUH, CSGALNACT1, ATP13A1, AMDHD2, TSC22D4,
RND3, TPCN1, SLC75A1, VPS51, PMP2, TIMM9, TPPP3, TUBA4A, CENPB, MAPK13, TNS3, PDZRN3, CNP, DYNC1H1, UCHL1, HNRNPL, QPRT, RTN1, FLNC, ABL1, SLC26A2, TUFT1, GLDC, SORBS1, AGAP1,
MAP3K5, SRM, PTPRE, ITGAV, NOTCH1, KLHL21, AKR1C2, NPAS2, ARHGEF40, SACS, SUGP2, NID2, AGRN, VAMP2, C3, PCBP4, MICALL2, NFAT5, DDX3Y, CDH6, BHLHE41, CCNF, SCAND1, NUP210, C1S,
QPCT, PLOD2, PLEKHA4, SLC25A11, COMT, IL1R1, LPAR1, TNFRSF10B, TNKS, SIGLEC15, AHNAK2, PTCH1, SAFB, TSPAN4, HERC2, UGT2B28, MINK1, HIGD2A, PSMD2, CHRD, PRKAR1B, ATP5F1D, ADO, GBA1LP, IFRD2

Decreased expression (250):
CLEC2B, SIRT3, CEACAM6, XIC, SCNN1A, RGCC, GSTA1, LPAR6, RHOB, CLDND1, ZDHHC6, CAPRIN1, HACD3, CCL14, ATG5, DNMT3A, F2RL1, CXCL10, TGFBR2, EXOC5, DAZAP2, RCBTB2, GNA13, PAK1, CSRP3,
MGP, TMEM230, RAD23B, PTK2, SERPINB9, ANKS1B, CITED2, ID3, RNF14, CNN3, CDC42, TNFSF10, ARHGDIB, KRT13, COMMD10, ESM1, GASK1B, ARPC5, NDNF, PON3, NLRP2, KRT19, YIPF5, TMEM135, TREM1,
REL, MXI1, CEACAM1, GPR65, TSPAN6, BTG3, CD93, CNIH4, CDH1, CD52, PTGIS, MARCHF7, PDIA3, CD9, CLEC2D, RMND1, CXCL13, SRP72, ITPR1, GBP2, PHLDA1, CHKB, CD69, MECOM, TRAM1,
ARNT2, ENPP2, CRABP2, TPM4, ALDH1A2, MALL, CAPZB, IL6ST, ADIRF, TANK, ALB, CD200, CD55, MRPL42, CALD1, DLST, MEX3D, ZNF277, PELO, RBM3, SKAP2, SRSF1, GNS, VAMP8, ALDH3A2,
SLC16A1, PPID, S100A2, TACSTD2, MOCS2, AIM2, PEA15, NMD3, RIOK3, MAPK1, RARRES2, TMEM126B, CXCL11, PSMA1, LGALS13, TCF7L2, EIF4G1, NFE2L3, CPE, CD86, GDI2, TMEM50B, CTTN, ARG2, PLEKHA1,
RPS26, DBT, GDE1, GIMAP6, ME2, LY96, PALLD, MAL, MRS2, CREM, SET, GLIPR1, PLEK2, CD40, MPZL2, TAF9B, FGD6, USP34, MRPL13, EZR, SGPP1, ITGA6, SPTSSA, GLO1, HLA-DPA1,
ARHGEF3, PAICS, DCAF10, BAG2, IL10RB, IGF2BP3, APOBEC3G, KLHL7, DCPH1, ANXA3, GPR18, ABHD17B, BHMT2, KPNA4, CPM, GPR37, C11orf58, CALCRL, NUDT21, YME1L1, GLUL, ADPRM, RNF146, EMCN, MSMB,
ATP5F1C, ORM1, COG5, SCEL, AP1S1, UBE2G2, KLF6, ZNF654, MLLT10, ZNF195, CRYZL1, HOPX, NREP, GIMAP4, ID1, CHMP5, ACADL, ELL2, EGR2, NPM1, E2F5, GNAI3, SPRR3, CDH3, SPINK1,
PTTG1IP, EML4, DYNLT1, GALNT12, YWHAQ, NFYA, HIKESHI, UGP2, RNFT1, CAMK2N1, CFI, MGST3, ID2, MED21, FBXL5, PCTP, GTF2A2, HILPDA, CPOX, NNT, HSD17B6, PAGE4, USP15, RANBP9, GPRC5A,
CCNG2, PSMA3, PPP4R3A, ASAP1, ENTPD1, ETS1, HPGD, ENSA, ZNF207, SCAMP1, LTA4H, CCNB1IP1, MED6, DMAC2L, SINHCAF, SERPINA5, CRK, CLCA4, IFI16, BIRC3, CTSS, ANG, ALOX5AP, MAT2B, SLC6A8

Set: TARM1
T cell-interacting, activating receptor on myeloid cells 1 (NCBI Entrez Gene Database, 441864)
Link: https://ncbi.nlm.nih.gov/gene/441864
